Set: CPC014 ASC 24H-r2146-10.0
Species: Homo sapiens
Database: Enrichr library LINCS L1000 Chem Pert
Set type: genes differentially expressed after treatment with a drug or compound
Resource: https://clue.io/

Up-regulated or higher (79):
ABCA1, ADARB2, ADD3, AIMP1, AKAP13, AMOT, ANKRD12, ATP2B2, BNC2, BSPRY, C1orf56, C6orf62, CA3, CALU, CAPN10, CASC3, CASKIN2, CCDC134, CCDC90B, CCNA2, CCNF, CD81, CENPC, CGGBP1, CHEK2,
CHERP, CLN3, CNKSR1, COMMD4, CRLF1, CUL5, DHRS2, DICER1, DOCK6, DTL, DTNA, DVL1, EML3, EP300, EPN2, ERAP1, ERBIN, ESR1, EXT1, FAM120A, FAM163A, GNAI2, GPC4, GTF2F1, H2AC11,
HAVCR1, HSPH1, IGHM, IL6ST, ITCH, ITIH4, KIF15, LINC00472, LYRM1, MELK, MRM1, MTF2, NR1H2, NREP, NTRK2, PKLR, PKP3, PODNL1, PPP6C, PRB1, PTK2B, RAD50, SHB, SMC1A, SPACA9,
SUGCT, VCAM1, WDR59, ZNF586

Down-regulated or lower (131):
- ATF4 (activating transcription factor 4)
- BAD (BCL2 associated agonist of cell death)
- INO80B (INO80 complex subunit B)
- CDC23 (cell division cycle 23)
- ATP2B1 (ATPase plasma membrane Ca2+ transporting 1)
- AMACR (alpha-methylacyl-CoA racemase)
- RAB27A (RAB27A, member RAS oncogene family)
- AKIRIN2-AS1
- CCDC144A (coiled-coil domain containing 144A)
- PRKACA (protein kinase cAMP-activated catalytic subunit alpha)
- HEXIM1 (HEXIM P-TEFb complex subunit 1)
- ZMYM2 (zinc finger MYM-type containing 2)
- FAM149B1 (family with sequence similarity 149 member B1)
- CEP85 (centrosomal protein 85)
- ELAVL4 (ELAV like RNA binding protein 4)
- HDGFL3 (HDGF like 3)
- BHLHE40 (basic helix-loop-helix family member e40)
- PAICS (phosphoribosylaminoimidazole carboxylase and phosphoribosylaminoimidazolesuccinocarboxamide synthase)
- HGD (homogentisate 1,2-dioxygenase)
- PIGB (phosphatidylinositol glycan anchor biosynthesis class B)
- SPP1 (secreted phosphoprotein 1)
- GNAT1 (G protein subunit alpha transducin 1)
- KIAA0509
- FNDC4 (fibronectin type III domain containing 4)
- ABCA4 (ATP binding cassette subfamily A member 4)
- TACC3 (transforming acidic coiled-coil containing protein 3)
- BAG3 (BAG cochaperone 3)
- BAIAP3 (BAI1 associated protein 3)
- KIAA0753 (KIAA0753)
- PRCP (prolylcarboxypeptidase)
- DHODH (dihydroorotate dehydrogenase (quinone))
- CCL18 (C-C motif chemokine ligand 18)
- ARF1 (ARF GTPase 1)
- CDKN2D (cyclin dependent kinase inhibitor 2D)
- DTNB (dystrobrevin beta)
- TCERG1 (transcription elongation regulator 1)
- OSBPL7 (oxysterol binding protein like 7)
- GRIA3 (glutamate ionotropic receptor AMPA type subunit 3)
- APC (APC regulator of Wnt signaling pathway)
- RPS6KA1 (ribosomal protein S6 kinase A1)
- RBM15B (RNA binding motif protein 15B)
- GRN (granulin precursor)
- AJAP1 (adherens junctions associated protein 1)
- APMAP (adipocyte plasma membrane associated protein)
- AKR1A1 (aldo-keto reductase family 1 member A1)
- CALD1 (caldesmon 1)
- ASMT (acetylserotonin O-methyltransferase)
- KCNQ2 (potassium voltage-gated channel subfamily Q member 2)
- AKT1 (AKT serine/threonine kinase 1)
- DYNC2LI1 (dynein cytoplasmic 2 light intermediate chain 1)
- ARHGEF3 (Rho guanine nucleotide exchange factor 3)
- ARHGAP35 (Rho GTPase activating protein 35)
- SNCA (synuclein alpha)
- DOP1A (DOP1 leucine zipper like protein A)
- CLCNKB (chloride voltage-gated channel Kb)
- HLF (HLF transcription factor, PAR bZIP family member)
- CHD8 (chromodomain helicase DNA binding protein 8)
- CAPN10 (calpain 10)
- SMNDC1 (survival motor neuron domain containing 1)
- CENPS (centromere protein S)
- TIMM17B (translocase of inner mitochondrial membrane 17B)
- HBS1L (HBS1 like translational GTPase)
- JPT2 (Jupiter microtubule associated homolog 2)
- ATG2B (autophagy related 2B)
- COASY (Coenzyme A synthase)
- ELK4 (ETS transcription factor ELK4)
- ABL1 (ABL proto-oncogene 1, non-receptor tyrosine kinase)
- TRIM13 (tripartite motif containing 13)
- CD320 (CD320 molecule)
- AASDHPPT (aminoadipate-semialdehyde dehydrogenase-phosphopantetheinyl transferase)
- HDAC6 (histone deacetylase 6)
- CHRNA4 (cholinergic receptor nicotinic alpha 4 subunit)
- AMDHD2 (amidohydrolase domain containing 2)
- GUCY1A2 (guanylate cyclase 1 soluble subunit alpha 2)
- BIN1 (bridging integrator 1)
- BCLAF1 (BCL2 associated transcription factor 1)
- LAMA3 (laminin subunit alpha 3)
- PLS1 (plastin 1)
- THAP11 (THAP domain containing 11)
- CHD7 (chromodomain helicase DNA binding protein 7)
- CCL5 (C-C motif chemokine ligand 5)
- BEND5 (BEN domain containing 5)
- SLC25A5 (solute carrier family 25 member 5)
- IPO7 (importin 7)
- TDRD3 (tudor domain containing 3)
- IKBKB (inhibitor of nuclear factor kappa B kinase subunit beta)
- MYL9 (myosin light chain 9)
- RAB5A (RAB5A, member RAS oncogene family)
- CDC14B (cell division cycle 14B)
- FGF5 (fibroblast growth factor 5)
- ATP6V0E1 (ATPase H+ transporting V0 subunit e1)
- ACTL8 (actin like 8)
- DSP (desmoplakin)
- IKBKE (inhibitor of nuclear factor kappa B kinase subunit epsilon)
- FLJ42627 (uncharacterized LOC645644)
- IL1R1 (interleukin 1 receptor type 1)
- ADRB3 (adrenoceptor beta 3)
- NTRK2 (neurotrophic receptor tyrosine kinase 2)
- AKR1B1 (aldo-keto reductase family 1 member B)
- EHMT1 (euchromatic histone lysine methyltransferase 1)
- NALF2 (NALCN channel auxiliary factor 2)
- RFX5 (regulatory factor X5)
- PIK3C2B (phosphatidylinositol-4-phosphate 3-kinase catalytic subunit type 2 beta)
- CA4 (carbonic anhydrase 4)
- ATP2C1 (ATPase secretory pathway Ca2+ transporting 1)
- FGD1 (FYVE, RhoGEF and PH domain containing 1)
- ENPP1 (ectonucleotide pyrophosphatase/phosphodiesterase 1)
- PSMG1 (proteasome assembly chaperone 1)
- MAPKBP1 (mitogen-activated protein kinase binding protein 1)
- C11orf71 (chromosome 11 open reading frame 71)
- GABRR2 (gamma-aminobutyric acid type A receptor subunit rho2)
- CHMP6 (charged multivesicular body protein 6)
- ARHGAP25 (Rho GTPase activating protein 25)
- ACTR1A (actin related protein 1A)
- C14orf93 (chromosome 14 open reading frame 93)
- SH3BP5 (SH3 domain binding protein 5)
- CEP72 (centrosomal protein 72)
- STAT5B (signal transducer and activator of transcription 5B)
- CLN3 (CLN3 lysosomal/endosomal transmembrane protein, battenin)
- LAGE3 (L antigen family member 3)
- CCL19 (C-C motif chemokine ligand 19)
- ADH5 (alcohol dehydrogenase 5 (class III), chi polypeptide)
- TJP1 (tight junction protein 1)
- RRP8 (ribosomal RNA processing 8)
- GM2A (ganglioside GM2 activator)
- APBB2 (amyloid beta precursor protein binding family B member 2)
- EIF4EBP1 (eukaryotic translation initiation factor 4E binding protein 1)
- CACNG5 (calcium voltage-gated channel auxiliary subunit gamma 5)
- PCLAF (PCNA clamp associated factor)
- SLC5A6 (solute carrier family 5 member 6)
- CCDC59 (coiled-coil domain containing 59)
